Organism: Homo sapiens
Source: Harmonizome dataset CM4AI KOLF21J CRISPRi Gene Perturbation Atlas
Set type: gene perturbation
Association: gene-gene perturbation associations by differential expression of gene A following perturbation of gene B
Measurement: gene expression by RNA-seq

Increased expression (265):
GUCA1C, HES3, DPEP1, UNC13C, PNMA5, NOD2, ADTRP, DUSP10, VSTM2L, LMO1, FFAR4, UCP3, SLC22A13, LYST, AKR1C2, TAS2R3, LAPTM5, PDE6A, TXLNB, IZUMO3, GNLY, BSND, SPATA31A6, CD1D, PPBP,
TMEM176A, NXPH4, LYVE1, CEP295NL, ASB12, NUDT18, SHD, COL15A1, SPINK13, GNRHR, TAS2R10, SULT6B1, TSHZ1, CPLX1, ASGR2, TMC2, TMC4, OCSTAMP, OR6A2, ADH1A, TAL2, TGFBI, FBLN7, CA1, SLC9C2,
TNFAIP3, PTGFR, ARSI, C1orf141, MS4A15, TMEM71, CHRNB2, ZC3H11C, ROPN1B, ST6GALNAC2, MLN, FOXN4, MUSTN1, LMNTD1, ABCC12, TMPRSS7, BDKRB1, GC, TSPAN8, IMPG2, ERVW-1, CCDC9B, TBC1D3I, LOC124903233, INSYN1,
GREP1, H3C14, EZHIP, CFAP100, CPLANE2, JAML, DNAAF8, TMEM275, CFAP65, ABO, GATA4, TRPA1, IL6, SCRT1, SUMO2, TMEM236, AKR1D1, DSG1, CRLF2, TMIE, SPATA31F1, CCIN, PCDHA3, TMEM229A, OVOL3,
GZMM, LEKR1, LGSN, NPIPB8, PABPC1L2B, TIMD4, STARD6, ST3GAL5, GTSF1, C7orf57, EXOC3L1, GJD2, PIWIL3, HBA2, NUTM2B, KLK6, ZCCHC12, PCDHGB2, IL17REL, ACOX2, ZCCHC18, IL40, CCL25, RBMXL2, SIRPD,
LRRC32, DES, IER5L, CTXN2, UTS2R, PRSS55, TBX1, CSPG4, HSPB2, SERPIND1, GNG8, TMEM139, PCDHGA2, DGCR6, C11orf16, MAP3K19, KLF2, KLHL41, NPFFR1, FAM177B, PLET1, GOLGA6A, PTGIR, GCOM1, KLHL1,
C2CD4D, OPRK1, TBXA2R, HUS1B, NLRC3, NXNL1, SLC6A13, SERPINB11, LYG2, WFDC8, SCN3A, TNFSF4, ZNF835, ADRA2A, IRX1, EOMES, CCNA1, SPAG8, POPDC2, ZNF396, LANCL3, OR52I2, NFE2, RBP4, RIIAD1,
NMUR1, SLC36A2, FAM9B, PMCH, NPW, BTBD19, SMCO2, FAM81B, GPT, OR10G3, CCNI2, NAT16, SLC38A3, BCAS1, CHAD, GPR62, APOL1, PTCRA, IL10RA, FGF16, SCNN1B, TMEM45B, POTEI, GABRG1, SLITRK2,
KCNA2, RBM41, ADHFE1, LRFN2, WDR47, ZNG1F, C4orf51, C1QL1, NICN1, SOX4, EIF4A1, VAPA, DUT, CASKIN1, LCLAT1, MRPS2, PLCH1, YBX2, SOX21, CCDC18, RGS10, RRAGA, PACSIN3, CDS2, CCDC28B,
DVL1, FRMD4A, TBCCD1, CNPPD1, CA8, CBY1, ZNF107, MED1, PKM, PUF60, CPNE5, GAA, FMO2, CLASP1, ELOVL5, WDR46, MTSS2, ZNF620, NAMPT, COPB2, HGH1, LLPH, ACBD7, PLAGL1, DBNL,
UGCG, EIF3C, MCCC2, RAB13, SMC1A, UNC79, C14orf39, NIPAL3, MALT1, SLC39A7, SLC22A15, CARMIL2, UBFD1, CAB39L, RNASEH2C

Decreased expression (123):
C5orf47 CACYBP DPYSL4 NPIPA5 SNPH BAAT GABRA2 LRG1 DAPP1 SPTBN5 ETV7 INTS4 RP1 ERAP1 LY6G5C MADCAM1 LILRB3 TRPM2 PRR22 TPPP IL11 ACTG2 MEOX2 EXOC3L2 PTK2B
EFCAB12 TBC1D9 FAIM2 LAMA5 GOLGA8A ZNF112 SLC25A18 SMPDL3A RNPEPL1 SLC26A8 MYO15A INPP1 PDZRN4 GIP ABCC3 GRIA4 GALNT10 PER3 UTP20 ARID5A ZNF723 GUCA1B CYB561D1 EFNB1 DIO2
MFSD2B DAAM1 KIAA2013 RPLP2 SLC38A9 SRSF3 RBM28 SSC5D ZSCAN1 CCDC12 GPT2 PRSS3 NAALAD2 H4C2 SEC22C BNIP3L SLC25A38 TSC22D1 CCNJL OSCP1 RPS21 KLRD1 TSPAN14 C19orf44 NXNL2
FBXO34 CCDC138 PYROXD1 CNN3 PML MRPS7 PITRM1 HBEGF LIN37 TRIM54 BTG3 ADAR SMC1B BAG6 C20orf96 PRTG RPL29 SLC52A3 ANKRD12 PXMP4 NUDT6 GAL3ST3 PARN MEX3B UNC93B1
ANAPC1 BTBD1 IQUB DOP1A ACOT8 KAT5 PPP2R3B TMTC4 LMO4 NINJ2 PDP1 ZNF717 RPL37 ARHGEF1 DENND10 MOSPD2 TCP1 ATP5PO ARHGEF10 HMGB3 KDM6B SOX12 SEC14L4

Gene set: GCNT2
glucosaminyl (N-acetyl) transferase 2, I-branching enzyme (I blood group). This gene encodes the enzyme responsible for formation of the blood group I antigen. The i and I antigens are distinguished by linear and branched poly-N-acetyllactosaminoglycans, respectively. The encoded protein is the I-branching enzyme, a beta-1,6-N-acetylglucosaminyltransferase responsible for the conversion of fetal i antigen to adult I antigen in erythrocytes during embryonic development. Mutations in this gene have been associated with adult i blood group phenotype. Alternatively spliced transcript variants encoding different isoforms have been described. [provided by RefSeq, Jul 2008] (NCBI Entrez Gene Database, 2651)
